Organism: Homo sapiens
Source: Enrichr library HDSigDB Human 2021
Set type: gene signatures collected for Huntington's disease research
Resource: https://www.hdinhd.org/

Genes (90):
EOLA1, TRMT2A, ASAH1, RAP1B, KCNN3, UTP14A, CDC50A, GPM6A, TET3, ALG12, UNC5A, KANK2, ITGB8, BMERB1, SPPL2A, MIB1, INAVA, OTUD6B, MAN2C1, SERPINB9, PRKCG, BRMS1L, TMEM74, CUL9, NEAT1,
NR1D2, BORCS7, YBX1, SLC25A18, PAM, NDFIP1, PRKACB, THOC2, INCENP, EOLA2, DNM1, CEP192, MX2, RAP1BL, TMEM209, MAP3K4, THAP12, ELMO1, COQ9, POU6F2, ADGRB1, COL11A1, MX1, APEX1, ZFAND1,
PTK2B, ZFAND5, EIF2AK3, TCP10L, GGT7, ZC3H6, RNF152, ERMAP, SLC38A2, TM9SF2, KCND3, ZNF746, RGS7, MRPS35, SLC9A9, UTP14C, RELL2, SLC9B2, REEP5, ECT2, ZSCAN25, POLR2A, FBXL4, ELP1, SLC7A2,
NPPB, RPL31, PTH2, CHSY3, PJA2, RACK1, ARG2, RARB, PRR22, ZNF569, RAB3C, RYBP, CELF1, RNF14, NPNT

Set: Mbnl2 Binding Sites In Frontal Lobe From Myotonic Dystrophy 1 Patients Vs Healthy Controls GSE68890
Study: GSE68890
